Organism: Homo sapiens
Source: Enrichr library LINCS L1000 Chem Pert
Set type: genes differentially expressed after treatment with a drug or compound
Resource: https://clue.io/

Up-regulated or higher (152):
INVS, ARHGAP19, CYP2A6, KCTD14, GOLGA2, KIFC3, H2AX, PRY, CAPN1, CAV1, NPR2, ALDH18A1, RABL6, FSHB, GBE1, DYNLT1, IL25, ATG10, NPTN, GAPDH, FERMT2, ARID1A, ERBB3, ACTL7A, TBC1D9,
GALR2, KCNK10, CAPN10, PLA2G2E, ARHGAP12, ADAR, KLHL27, ARHGEF10, PLS1, EDA, NPAS2, NPRL3, C1QB, PPP2R5D, DR1, CACNA1F, CCKAR, CAPRIN1, CRYGB, IPPK, PKP3, GHR, LOC100499177, GSTM1, GNAT1,
ARID5B, L1CAM, ADCYAP1, APEH, MFNG, SPDL1, ABCC8, SYNGR3, ESR1, MTMR1, ALDH3A1, MACROH2A1, ABCA5, RAD50, RNF34, PTK2B, ATXN1, ABCA6, GAL, MFF, CACNA1D, ATP13A1, EI24, TAF1A, CALM1,
KNL1, AGRN, ATP6V0E1, DDX31, CCND2, ULK2, ITPR1, ADA, HOXB8, XK, FBXO24, FAM234B, ACTL6B, EDEM3, DENR, KCNF1, NEU2, CYLD, KCNK5, IFI44L, CD93, GNAI3, ARHGAP22, EIF4E, ATP5MJ,
ACAA2, CHD5, ST3GAL6, CACNG5, USP14, GCAT, CFH, ADARB1, LMO4, KAT2B, SLC30A3, EDEM2, CRYGC, SNX6, IL16, ATXN2L, CCNA2, CCDC144A, ABCF2, WASHC3, C1QA, AKR1C3, CACNB2, KDM4C, PPIL2,
STUM, ZSCAN18, BCL7C, FSHR, DLGAP2, MELK, MACF1, SMC1A, CHPF2, PROS1, SRCAP, FOXO4, KAT7, PIN1P1, SYTL2, DUSP22, ADRA1A, EPS8L1, CD7, PTGES, ANP32A, ADH5, ATP6V0A1, ABCB6, HIC2,
CEP85, RASA1

Down-regulated or lower (112):
LONRF3, CYP1A1, HGFAC, KNG1, CACNG2, APC2, AMD1, DDOST, TSPAN4, AMH, CRK, EED, PIP4K2B, IKBKE, DCAF6, OR7A5, EFCAB14, RNF128, DSCC1, CALM1, CROCC, ELF5, KXD1, JMJD6, ADAM5,
ACTN4, BCL6, ELP1, ALAD, PAFAH1B3, ANXA2, GABRP, EIF4EBP1, GNPAT, CDK2, HFE, ARL1, RBM15B, FTCD, FCAR, TUBB6, SATB1, EEF1D, WDR83OS, GNPDA1, NUP93, GP2, GABRG2, ASGR1, PLOD3,
RFC2, CNOT4, DCAKD, DUSP3, COASY, DUSP4, ARIH2, GUCY1A2, POP4, ANKRD12, TPD52L2, TRIB1, ARF1, CALR, EIF1, ADCY2, MNAT1, BAMBI, EHBP1, C3, CLTCL1, ZNF10, EML3, BEX4, RFX5,
BRD4, RPS6, CES3, DNAJC9, CENPC, DBN1, CHI3L1, ATF6, COX5B, ADGRE3, FKBP4, ARL6IP1, ARMC9, TGFBR2, RLBP1, ADRB2, PLA2G4A, CADM4, TIMM17B, DDT, ARID5A, ARRB2, DEGS1, CLINT1, EFHD1,
HLA-DMA, HPRT1, GLOD4, ATP6V1D, ATP2B2, STAT5B, ANXA5, HCG4, CDHR5, HK3, AASDHPPT, SLC19A4P

Gene list: CPC012 MCF7 24H-BRD-K97701319-10.0
